Gene set: vincristine_NCI-H2030
Species: Homo sapiens
Database: Harmonizome dataset Tahoe Therapeutics Tahoe 100M Perturbation Atlas
Description: vincristine perturbation in NCI-H2030 cell line (Tahoe Therapeutics)
Set type: drug perturbation
Association: gene-drug perturbation associations by differential expression of gene following drug perturbation
Measurement: gene expression by RNA-seq

Increased expression (100):
AKAP12, PLOD2, RPS4Y1, TM4SF1, RPL3, ERRFI1, CXCL8, HSP90AA1, HSP90AB1, MT2A, NEDD4L, PPP3CA, CRIM1, MYH9, SAMD4A, TPM3, EEF2, MCL1, FLNA, TFPI2, TRIO, HNRNPA2B1, APP, HSPA8, ACTN1,
RPL18A, PCBP2, DDAH1, LDHA, UAP1, INHBA, CANX, SLC39A14, FLNB, FGB, ZFAND3, MSN, APLP2, WDR43, NPM1, BRD2, COTL1, RICTOR, HNRNPA1, HDGF, YBX3, RPL18, CFLAR, MACF1, SPTBN1,
PTK2, RPS4X, GLS2, EIF4A1, FXR1, EIF3A, SRRM2, BNIP3L, ITGA2, PPP1R15A, TPD52, AP2B1, ASAP2, MAP4K4, SFPQ, HNRNPU, KRT18, ABL2, YTHDC1, GARS1, KLF6, ARHGAP29, HNRNPH3, USP3, RTN4,
HDLBP, EPG5, RBM39, YBX1, NPTN, TSC22D2, PPP2R2A, ERBIN, RBM25, MAP1B, CHD4, HIVEP2, EIF4G2, DNAJC5, HYCC2, CTBP2, SON, PRRC2C, PSMD14, TAF1D, EEF1G, CNOT1, PABPC1, NEK7, FOXO3

Decreased expression (100):
- GAPDH (glyceraldehyde-3-phosphate dehydrogenase)
- ROBO2 (roundabout guidance receptor 2)
- PDE4D (phosphodiesterase 4D)
- PITPNC1 (phosphatidylinositol transfer protein cytoplasmic 1)
- VIM (vimentin)
- IGF2 (insulin like growth factor 2)
- THSD4 (thrombospondin type 1 domain containing 4)
- PM20D1 (peptidase M20 domain containing 1)
- PYGL (glycogen phosphorylase L)
- ERO1A (endoplasmic reticulum oxidoreductase 1 alpha)
- RAD51B (RAD51 paralog B)
- GRAMD1B (GRAM domain containing 1B)
- DOCK4 (dedicator of cytokinesis 4)
- IGFBP3 (insulin like growth factor binding protein 3)
- S100A6 (S100 calcium binding protein A6)
- OSMR (oncostatin M receptor)
- IER3 (immediate early response 3)
- COXFA4L3 (cytochrome c oxidase associated subunit FA4L3)
- RPL35A (ribosomal protein L35a)
- RPL31 (ribosomal protein L31)
- TMSB10 (thymosin beta 10)
- PTMA (prothymosin alpha)
- CYP1B1 (cytochrome P450 family 1 subfamily B member 1)
- NQO1 (NAD(P)H quinone dehydrogenase 1)
- EFNA5 (ephrin A5)
- TBC1D8 (TBC1 domain family member 8)
- EHBP1 (EH domain binding protein 1)
- TPT1 (tumor protein, translationally-controlled 1)
- IGFBP4 (insulin like growth factor binding protein 4)
- RPS25 (ribosomal protein S25)
- RPS29 (ribosomal protein S29)
- BICC1 (BicC family RNA binding protein 1)
- RPS27A (ribosomal protein S27a)
- SVIL (supervillin)
- NHSL1 (NHS like 1)
- KYNU (kynureninase)
- EDIL3 (EGF like and discoidin domains 3)
- SCD (stearoyl-CoA desaturase)
- FTL (ferritin light chain)
- NEBL (nebulette)
- TUBB (tubulin beta class I)
- P4HB (prolyl 4-hydroxylase subunit beta)
- RERE (arginine-glutamic acid dipeptide repeats)
- TTC28 (tetratricopeptide repeat domain 28)
- ZBTB20 (zinc finger and BTB domain containing 20)
- BABAM2 (BRISC and BRCA1 A complex member 2)
- GLIS3 (GLIS family zinc finger 3)
- UBASH3B (ubiquitin associated and SH3 domain containing B)
- ZMYND8 (zinc finger MYND-type containing 8)
- PKM (pyruvate kinase M1/2)
- KCNMA1 (potassium calcium-activated channel subfamily M alpha 1)
- CMIP (c-Maf inducing protein)
- UTRN (utrophin)
- VCL (vinculin)
- SERPINE2 (serpin family E member 2)
- MAML3 (mastermind like transcriptional coactivator 3)
- ARHGAP26 (Rho GTPase activating protein 26)
- TOP2A (DNA topoisomerase II alpha)
- AGAP1 (ArfGAP with GTPase domain, ankyrin repeat and PH domain 1)
- SHANK2 (SH3 and multiple ankyrin repeat domains 2)
- TUBA1B (tubulin alpha 1b)
- FNDC3B (fibronectin type III domain containing 3B)
- ASPH (aspartate beta-hydroxylase)
- EGR1 (early growth response 1)
- MAP3K5 (mitogen-activated protein kinase kinase kinase 5)
- ENO1 (enolase 1)
- LOC102724023 (glutamine amidotransferase class 1 domain containing 3B)
- SEMA3A (semaphorin 3A)
- DHRSX (dehydrogenase/reductase X-linked)
- NNMT (nicotinamide N-methyltransferase)
- SYNE2 (spectrin repeat containing nuclear envelope protein 2)
- SNX14 (sorting nexin 14)
- CUX1 (cut like homeobox 1)
- TPM4 (tropomyosin 4)
- VMP1 (vacuole membrane protein 1)
- RPL37A (ribosomal protein L37a)
- ANGPTL4 (angiopoietin like 4)
- AHR (aryl hydrocarbon receptor)
- USP34 (ubiquitin specific peptidase 34)
- RPS3 (ribosomal protein S3)
- WWTR1 (WW domain containing transcription regulator 1)
- RPS24 (ribosomal protein S24)
- KPNB1 (karyopherin subunit beta 1)
- COX4I1 (cytochrome c oxidase subunit 4I1)
- ATXN1 (ataxin 1)
- HLA-B (major histocompatibility complex, class I, B)
- LAMB1 (laminin subunit beta 1)
- PTP4A1 (protein tyrosine phosphatase 4A1)
- ITFG1 (integrin alpha FG-GAP repeat containing 1)
- VDAC1 (voltage dependent anion channel 1)
- SLC25A37 (solute carrier family 25 member 37)
- RPS12 (ribosomal protein S12)
- TAS2R14 (taste 2 receptor member 14)
- HMGA2 (high mobility group AT-hook 2)
- BHLHE40 (basic helix-loop-helix family member e40)
- RBMS3 (RNA binding motif single stranded interacting protein 3)
- NF1 (neurofibromin 1)
- SOX4 (SRY-box transcription factor 4)
- BMPR2 (bone morphogenetic protein receptor type 2)
- TNRC6B (trinucleotide repeat containing adaptor 6B)
